CPC014 A375 6H-stock1s-53863-10.0
Homo sapiens, Enrichr library LINCS L1000 Chem Pert

Set type: genes differentially expressed after treatment with a drug or compound
Resource: https://clue.io/

Up-regulated or higher (97):
CLCNKB, TRPM3, EMC7, KCNQ1, TLCD3A, NEU2, ZNF862, IL27RA, IDUA, ATP8B2, IDS, CDC27, PLCE1, ALG12, BCLAF1, PHGDH, HNF4G, MAP7D3, PYY, KAZALD1, AURKA, SYTL2, ISYNA1, HLTF, KDM4C,
ABR, PAX4, ARL6IP1, ZNF329, LAP3, TRAM2, TCF21, TCP11L1, NOTCH1, H2BC8, MOCS2, ATP2B3, PTK2B, ZNF148, ANKRA2, CUL4B, KCND3, ARHGAP35, CBLL1, CEP76, PNLIPRP1, NRTN, ARHGAP28, HSP90B1, SMYD3,
PGGT1B, MYCBP2, PDK3, TCP10L3, OR7A5, IL17RC, CPD, FOXC2, GPR22, THRA, AP1S1, MARCKS, OTUB1, AASS, DTNA, ZNF33B, CD80, TNK2, DGCR11, TADA3, PRPF18, KIF22, ITCH, KIF5B, UTP14A,
ZNF512B, ATF2, HUS1, PTMA, DUT, ZNF821, LONP2, TGFB2, RNF34, WASHC3, DICER1, PHKB, ARFGAP1, HEMK1, GRWD1, ABCD3, ADH5, OGT, HAVCR1, DTL, EPHX2, DCAF11

Down-regulated or lower (63):
ACSBG1, ADGRE5, ADO, ARHGAP25, ARHGAP33, ASB1, BBS7, BCAT1, BPHL, BTD, CACNB1, CALM1, CAPRIN2, CASP2, CCL18, CCL22, CCL5, CCZ1, CDKL5, CHIC2, CIB2, CLEC7A, CLN3, CNOT6, CNTFR,
COPB2, COPS7B, CPS1, CPS1-IT1, CRIPT, CRYAB, CRYM, CYP1A1, DAXX, DOT1L, EAF2, EHD4, EHMT1, EIF5A, ERLIN1, ETV5, FMO2, GGA1, GHITM, GRAMD1C, HBB, HGF, HNRNPL, HROB, HS3ST1,
HTR2C, KXD1, LSR, NPRL3, OXA1L, PIK3R4, PSME2, RADX, RFC2, RPN1, SESN1, SMC4, TMCO1
